Gene list: GSE90531 Veh-HDAC3betaKO Mm BulkRNA-seq Islet
Species: Homo sapiens
Database: Enrichr library Diabetes Perturbations GEO 2022
Study: GSE90531
Set type: genes differentially expressed in disease samples or models against controls
Resource: https://appyters.maayanlab.cloud/#/Gene_Expression_T2D_Signatures

Up-regulated or higher (183):
AASS, ADGRD1, ADGRF1, ADGRG6, ADH4, AK5, ALPK3, AMY2B, ANO5, ANTXR1, APOA1, APOB, ASB2, ASB9, BCL2L14, C1RL, CABP4, CACNA1B, CARTPT, CCDC177, CCKAR, CD19, CDSN, CEBPD, CEL,
CELA1, CELA2A, CELA3B, CENPE, CFTR, CHST9, CLCA1, CLDN8, CLEC3B, CLPS, CNGA4, CNTN3, CPA1, CPA2, CPB1, CRB1, CRISPLD2, CSPG5, CTHRC1, CTRB1, CTRL, CTTNBP2, CUZD1, CXCL11, CXCL13,
DEPDC1B, DERL3, DIRAS2, DMBT1, DOC2B, DRD1, DRD3, EFCAB5, EGF, EMILIN2, ENPP3, EPB41L4A, ERP27, FAM13C, FAM221B, FCGBP, FCRL6, FGF23, FIBIN, FMO1, FRMPD1, GABRA4, GALNT5, GAS2, GCOM1,
GJB2, GJE1, GP2, GPR135, GPR150, GRHL1, GRID2IP, HEPACAM, HHIPL1, HMGCS2, HS3ST2, IL18R1, IL22RA1, INSL6, ITIH4, KCNA1, KCNH4, KCNIP2, KCNK7, KCNK9, KLK1, LACTBL1, LARS2, LGALS2, LPAR3,
LRRC7, LRRN2, LTC4S, LVRN, LYPD8, MALRD1, MATN2, MEGF10, MORC1, MRO, MUC13, MUC2, MYB, MYC, NEUROD6, NGFR, NKAIN1, NKX6-3, NT5C1A, OPRM1, PADI3, PCDHA4, PCDHA5, PCDHA7, PDIA2,
PENK, PGR, PLA2G1B, PNLDC1, PNLIP, PNLIPRP1, PNLIPRP2, PPP1R3G, PRAP1, PROK1, PRSS2, PRSS3, PTPRH, RASAL1, RASSF10, REG3A, REG3G, RERG, RGS2, RGS9BP, RIMBP3, RNASE1, RPS12, RPS6KA6, RTN4R,
S100Z, SBSPON, SCTR, SDC3, SERPINI2, SFTPD, SLC17A4, SLC38A3, SLC39A5, SLC51A, SOHLH2, SPINK1, STK32B, SULT6B1, SUSD4, SUSD5, SYCN, SYT10, TBR1, TDRD5, TEX15, TFF2, TMEM221, TMEM239, TMEM255A,
TPH1, TPH2, UGT1A1, UPK3A, WDR86, WNT6, ZG16, ZGLP1
